# CPC004 HA1E 6H-ticlopidine hydrochloride-10.0

Organism: Homo sapiens
Source: Enrichr library LINCS L1000 Chem Pert
Set type: genes differentially expressed after treatment with a drug or compound
Resource: https://clue.io/

Up-regulated or higher (67):
NPAS2, IMPG1, NRXN3, PKLR, WASHC3, PRPF18, LOC100505650, IPO9, MLEC, ABCA4, CTNNAL1, RREB1, CCKAR, CHRNA5, ITSN2, ABCB6, GAPDH, FBXO9, NOX1, NR4A2, KAT8, FERMT2, DECR2, PVR, PATJ,
CYBB, EXT1, ACAA2, SYNRG, UCP3, HUS1, IQSEC3, SIGLEC8, PPP1CA, KRT4, MARS1, NPEPL1, PTMA, GRK6, SMYD3, KIRREL1, ZNF329, CRBN, PTGES, REEP4, PRKD3, KDR, NR2E3, IFT122, ITCH,
LDLRAP1, PLEKHH3, TBC1D1, RPA1, EBLN2, BRD3OS, MEIS3P1, ARID4B, CACNA1I, MTMR7, MSX1, BAG3, HUNK, IGHM, ITIH4, HSPG2, COPZ1

Down-regulated or lower (27):
- EIF1AX (eukaryotic translation initiation factor 1A X-linked)
- ATG3 (autophagy related 3)
- H4C4 (H4 clustered histone 4)
- CACNB1 (calcium voltage-gated channel auxiliary subunit beta 1)
- BAHD1 (bromo adjacent homology domain containing 1)
- CPS1-IT1 (CPS1 intronic transcript 1)
- ZNF451 (zinc finger protein 451)
- AQP1 (aquaporin 1 (Colton blood group))
- CPS1 (carbamoyl-phosphate synthase 1)
- ADCY2 (adenylate cyclase 2)
- WNT6 (Wnt family member 6)
- AKTIP (AKT interacting protein)
- TMCO1 (transmembrane and coiled-coil domains 1)
- CHI3L1 (chitinase 3 like 1)
- NUBP2 (NUBP iron-sulfur cluster assembly factor 2, cytosolic)
- FN1 (fibronectin 1)
- AGL (amylo-alpha-1,6-glucosidase and 4-alpha-glucanotransferase)
- BNC2 (basonuclin zinc finger protein 2)
- HOXA10 (homeobox A10)
- ATXN7L1 (ataxin 7 like 1)
- EHD1 (EH domain containing 1)
- GPATCH8 (G-patch domain containing 8)
- TP53BP1 (tumor protein p53 binding protein 1)
- ADAMTS2 (ADAM metallopeptidase with thrombospondin type 1 motif 2)
- CLDN7 (claudin 7)
- VAT1 (vesicle amine transport 1)
- BABAM2 (BRISC and BRCA1 A complex member 2)
